melatonin-5393
Homo sapiens, Harmonizome dataset CMAP Signatures of Differentially Expressed Genes for Small Molecules

Set type: small molecule perturbation
Association: gene-small molecule associations by differential expression of gene following small molecule perturbation
Measurement: gene expression by microarray

Increased expression (98):
E2F5 PLCB3 SNX1 NXPH4 BTRC IL1RAP KLHL22 QTMAN SCAND2P STK3 CITED2 VPS50 KLHL25 ARC TBL1Y PHF3 MAPKBP1 ALOX15 TPP1 GRM7 COL11A2 COL1A1 GPR27 CFAP45 PLK4
FLJ11292 HCAR3 PPP5C TNFRSF25 PRAMEF11 CPE KANSL1L JAM3 TMPRSS15 NFYA EDNRB MTCL2 THNSL2 NUP188 ZIC3 STEAP1 STARD8 CTIF GM2A NPFF COQ7 RAB30 ARTN CD83 NR3C1
A1CF FZR1 LMO2 CASP2 SENP7 ABL2 RND2 AGFG2 IGFBP5 DOCK5 LINC01587 PQBP1 TSPAN9 SIRT5 MAPK11 CEP290 CCP110 SRSF7 SMARCD3 PLEKHO1 S100A11 GPRIN2 DMP1 CYP17A1 PTPN21
GNAO1 RGS2 PDE3B ACSM1 ZFHX4 PDK4 ATG3 CLCN7 GLUD2 CREBZF PRKCE BHLHE40 PYY BRME1 TIGD6 PCDH7 DNAAF2 RBFOX1 COBLL1 KRT32 ATF5 CDC42EP3 LRP12

Decreased expression (98):
ACTL8, AEBP1, AGO3, ALG12, APLP1, APOD, ARHGEF17, ATAD5, B9D2, BST2, BTF3P12, CBL, CCT6B, CHM, CLCN6, CNGB3, CTAGE9, CYP4B1, DGAT1, DRC8, DYRK3, EFNA3, ELOA2, ETNK2, ETV6,
GADD45G, GAMT, GCNT2, GNG4, GNL1, GSTT4, H3C6, H4C6, HDAC5, IFI27, IFT140, ITGA3, ITGAL, KAT2A, KCNMB3, KIAA0319L, LAMA3, LHX1, LZTR1, MACO1, MAP3K1, MATN3, MGC12488, MMP15, MRM1,
MRPL41, MVP, NAA80, NFKBIL1, NPFFR1, NPTX1, ODAD2, OLFML2A, PCDHB3, PCSK7, PGR, PIM2, PNPLA6, PORCN, PRODH, PRR4, PTPRCAP, PTPRS, RAD54L2, RASAL1, RNF39, RPAP1, S100A9, SERPINA5, SLC38A12,
SLC68A1, SMIM14, SOX12, SPACA9, SPAG4, SPTBN5, STIM1, TESC, TGFBI, TLR5, TMEM212, TNFRSF14, TNFSF9, TPCN1, TRAPPC14, TRPV6, UBOX5, UBTD1, ZC3H3, ZNF137P, ZNF16, ZNF205, ZNF516
